Organism: Homo sapiens
Source: CM4AI KOLF21J CRISPRi Gene Perturbation Atlas, Harmonizome

Up-regulated genes (213):
ZPBP, ELAPOR1, MS4A6E, ADRB3, CFI, RBP1, SIGMAR1, CLDN20, PDE4D, C3orf52, ATP6V0D2, CLEC2A, TMEM229A, NSG2, OR51M1, ZSCAN5B, LIN9, EDN1, VCP, ARMCX2, WDR89, CHRNB3, ADAM29, IL19, RP1L1,
SMIM35, KLK12, OR2AJ1, SEPTIN14, MMP20, CIMIP4, PDYN, ZNF682, PRRT1B, HAS2, C2orf66, NPIPB12, SLC2A2, TMUB1, SMARCA1, PNPLA4, SNX8, AMER2, TMEM82, PSCA, GPATCH1, MEIG1, GLP2R, HHATL, SAA2,
FGF8, CCDC181, PRDM16, ESRRG, CBX8, RFX6, MTCH1, GLUD2, RAB25, LKAAEAR1, CCN6, GFRAL, BHLHA15, PLPP5, KCNA6, NRSN1, CIROZ, STX1B, LOC112694756, DEFB134, GPR150, GP1BA, UBE3C, PRR15L, MUC19,
LRRC31, DNAJC10, KCNS1, NECTIN4, PLA2G4D, NCF1, SPDYE2B, ALG10B, SOHLH1, NKPD1, SLC67A2, CD5, GOLGA8O, RBM38, LAMP3, PARP15, CCL5, TICRR, GREP1, FOXR1, CHRM4, PTCH2, ZMYND15, MCM8, PTGDR2,
DCUN1D4, OR1L6, EPHA10, MAFK, FCRLB, IMPG1, ELOVL3, WFDC10A, GADL1, RHBG, BMP3, CACNA2D4, SH2D6, YAF2, KIAA2012, SERPINB4, RSPO3, SYNPO2L, DLX4, KCTD4, CREB3L3, RBBP8NL, POLQ, CLCA4, ABRA,
UMODL1, SPRR2F, IGFLR1, CORIN, ERICH6B, TMEM156, VWA3A, STXBP6, PRH2, HEPHL1, AK9, TTLL12, OAZ3, TNFRSF19, OR7C1, GLT1D1, SLC17A8, OR6Y1, EEIG2, PRAP1, EFNB2, GRM2, CTSS, AQP3, PRKCA,
NUDT21, POM121L2, NFE2L2, DTD1, GPR35, ACOT12, RBM43, LMOD3, WEE2, CHRNA10, FLVCR2, NLRP6, FBXO39, GRIN3B, SVOP, IKZF3, MAMSTR, KIAA1755, SSTR2, APOBEC3H, CHAD, CHRND, ZBTB11, TTLL11, TM4SF1,
CELA3A, FNDC1, TAGLN, POU3F4, SCN2B, OIT3, GALNT9, ALOX15, ADAD2, DRICH1, HTR1B, GPR26, CELA3B, CCDC158, TNFSF15, IGFL2, ADH4, ABCG5, HBG2, APBB1IP, SAPCD2, NDUFA12, CHRM1, TPSD1, HDC,
KLK11, OR2B6, MYL10, ATG101, EPHB3, EFCAB3, CFHR3, ERAS, RAD51AP2, MAEL, VCX3A, TBC1D8B, ENPP6

Silenced gene: CALHM2
